Organism: Homo sapiens
Source: Harmonizome dataset Tahoe Therapeutics Tahoe 100M Perturbation Atlas
Set type: drug perturbation
Association: gene-drug perturbation associations by differential expression of gene following drug perturbation
Measurement: gene expression by RNA-seq

Increased expression (100):
CD44, NFATC2, VEGFA, MSN, MYH9, PLOD2, ANKRD28, STAT1, NDRG1, MBNL1, GOLGA4, SMAD3, HDAC9, ESYT2, WWTR1, RBM39, ARRDC3, STC1, CTNNB1, YEATS2, NRIP1, SVIL, WAC, CLIC4, DCBLD2,
OGT, HSPA8, USP9X, TMF1, NCKAP1, SFPQ, CEMIP, ADNP, SPTBN1, AGPAT5, DOCK5, FAT1, RPS2, HIVEP2, PUM2, PCBP2, ATP2B1, IFI44L, KMT2E, PHC3, COPA, DENND4A, USP34, OGA, CSNK1A1,
HELZ, PLEC, YWHAQ, GSK3B, SPOCK1, ZNF292, BBX, FNIP1, ATOSA, PABPC1, KPNA4, HUWE1, CCNL1, ZNF638, ZC3H11A, FAM219A, KDM2A, CNBP, ZNF148, BIRC6, PPP2R2A, CSPP1, EIF2AK2, BRWD3, ARFGEF1,
CDC73, GLS2, RICTOR, SNAP25, TFG, AFDN, EXOC6B, TPM3, SPARC, ITGB1, NPTN, SLIT2, RPL3, PPP1R15A, CLTC, ARIH1, MMAB, FMNL2, VPS13B, RB1CC1, PDLIM5, MLLT10, ETS1, USP24, GOLGB1

Decreased expression (100):
- VIM (vimentin)
- HSPA5 (heat shock protein family A (Hsp70) member 5)
- FN1 (fibronectin 1)
- TIMP3 (TIMP metallopeptidase inhibitor 3)
- HSP90B1 (heat shock protein 90 beta family member 1)
- CXCL8 (C-X-C motif chemokine ligand 8)
- HLA-B (major histocompatibility complex, class I, B)
- COL1A1 (collagen type I alpha 1 chain)
- CDH13 (cadherin 13)
- TMSB10 (thymosin beta 10)
- TFPI2 (tissue factor pathway inhibitor 2)
- TPM4 (tropomyosin 4)
- FTL (ferritin light chain)
- COL1A2 (collagen type I alpha 2 chain)
- TPT1 (tumor protein, translationally-controlled 1)
- IER3 (immediate early response 3)
- PTMA (prothymosin alpha)
- INHBA (inhibin subunit beta A)
- B2M (beta-2-microglobulin)
- KCNMA1 (potassium calcium-activated channel subfamily M alpha 1)
- PSD3 (pleckstrin and Sec7 domain containing 3)
- TNNC1 (troponin C1, slow skeletal and cardiac type)
- HLA-A (major histocompatibility complex, class I, A)
- ARL4C (ARF like GTPase 4C)
- CALR (calreticulin)
- HLA-C (major histocompatibility complex, class I, C)
- IGFBP3 (insulin like growth factor binding protein 3)
- TGFBI (transforming growth factor beta induced)
- ACTG1 (actin gamma 1)
- ZMYND8 (zinc finger MYND-type containing 8)
- FRMD4A (FERM domain containing 4A)
- P4HA2 (prolyl 4-hydroxylase subunit alpha 2)
- RPL35A (ribosomal protein L35a)
- COL6A2 (collagen type VI alpha 2 chain)
- APCDD1L (APC down-regulated 1 like)
- IL1B (interleukin 1 beta)
- MMP12 (matrix metallopeptidase 12)
- SERPINE1 (serpin family E member 1)
- TPM1 (tropomyosin 1)
- IFI6 (interferon alpha inducible protein 6)
- SERPINE2 (serpin family E member 2)
- ABCA1 (ATP binding cassette subfamily A member 1)
- RPLP1 (ribosomal protein lateral stalk subunit P1)
- EGR1 (early growth response 1)
- ITPR1 (inositol 1,4,5-trisphosphate receptor type 1)
- YWHAB (tyrosine 3-monooxygenase/tryptophan 5-monooxygenase activation protein beta)
- ARPC2 (actin related protein 2/3 complex subunit 2)
- CANX (calnexin)
- RABGEF1 (RAB guanine nucleotide exchange factor 1)
- MARCKS (myristoylated alanine rich protein kinase C substrate)
- PPIB (peptidylprolyl isomerase B)
- IGFBP5 (insulin like growth factor binding protein 5)
- TIMP1 (TIMP metallopeptidase inhibitor 1)
- TMEM158 (transmembrane protein 158)
- RPL34 (ribosomal protein L34)
- SCD (stearoyl-CoA desaturase)
- MMP14 (matrix metallopeptidase 14)
- ENO1 (enolase 1)
- EML5 (EMAP like 5)
- GRB10 (growth factor receptor bound protein 10)
- RPS8 (ribosomal protein S8)
- SLC24A3 (solute carrier family 24 member 3)
- HM13 (histocompatibility minor 13)
- RPS24 (ribosomal protein S24)
- GNAS (GNAS complex locus)
- VCAN (versican)
- PGK1 (phosphoglycerate kinase 1)
- PXDN (peroxidasin)
- GNB1 (G protein subunit beta 1)
- ZEB1 (zinc finger E-box binding homeobox 1)
- PARP14 (poly(ADP-ribose) polymerase family member 14)
- IFI16 (interferon gamma inducible protein 16)
- FBXO32 (F-box protein 32)
- FLOT1 (flotillin 1)
- PDIA3 (protein disulfide isomerase family A member 3)
- COL7A1 (collagen type VII alpha 1 chain)
- PLOD1 (procollagen-lysine,2-oxoglutarate 5-dioxygenase 1)
- FHIT (fragile histidine triad diadenosine triphosphatase)
- ADAMTS6 (ADAM metallopeptidase with thrombospondin type 1 motif 6)
- TNS3 (tensin 3)
- TENT5A (terminal nucleotidyltransferase 5A)
- ZC3HAV1 (zinc finger CCCH-type containing, antiviral 1)
- NAV1 (neuron navigator 1)
- SQSTM1 (sequestosome 1)
- SP100 (SP100 nuclear body protein)
- RND3 (Rho family GTPase 3)
- RSAD2 (radical S-adenosyl methionine domain containing 2)
- SEC61G (SEC61 translocon subunit gamma)
- LRRFIP1 (LRR binding FLII interacting protein 1)
- MAGI2 (membrane associated guanylate kinase, WW and PDZ domain containing 2)
- S100A9 (S100 calcium binding protein A9)
- RALY (RALY heterogeneous nuclear ribonucleoprotein)
- RPL31 (ribosomal protein L31)
- SOX4 (SRY-box transcription factor 4)
- PTPRF (protein tyrosine phosphatase receptor type F)
- F3 (coagulation factor III, tissue factor)
- RPS27A (ribosomal protein S27a)
- IQCJ-SCHIP1 (IQCJ-SCHIP1 readthrough)
- RPLP2 (ribosomal protein lateral stalk subunit P2)
- S100A6 (S100 calcium binding protein A6)

Set: AZD-8055_RPMI-7951
AZD-8055 perturbation in RPMI-7951 cell line (Tahoe Therapeutics)
